Organism: Homo sapiens
Source: Enrichr library LINCS L1000 Chem Pert
Set type: genes differentially expressed after treatment with a drug or compound
Resource: https://clue.io/

Up-regulated or higher (26):
TRPM3, BMP7, ANKRD49, ANXA11, GAR1, AMT, DPM3, DUSP7, CUL9, KERA, ITSN2, BRD3OS, ADH5, CLCNKB, ADM, DGAT1, PGGT1B, ITCH, CDC20, AMZ2, ATN1, AOX1, CPNE6, DDB2, KCND3,
CDKN1A

Down-regulated or lower (8):
- ADRB3 (adrenoceptor beta 3)
- AGRN (agrin)
- BZW1 (basic leucine zipper and W2 domains 1)
- CALU (calumenin)
- IFT74 (intraflagellar transport 74)
- NEU2 (neuraminidase 2)
- NOX4 (NADPH oxidase 4)
- NOX5 (NADPH oxidase 5)

Gene list: CPC015 MCF7 24H-phosphodiesterase v inhibitor ii-10.0
